# CPC008 HCC515 6H-BRD-K57353465-10.0

Organism: Homo sapiens
Source: Enrichr library LINCS L1000 Chem Pert
Set type: genes differentially expressed after treatment with a drug or compound
Resource: https://clue.io/

Up-regulated or higher (72):
ACAA2 ANXA7 ASAP2 ATP2C1 BRD3OS CCP110 CLINT1 COPS7B CORIN COX7B CRK DEFB1 DNM1L DNMT1 DTNA ENDOU FSD1 GDI2 GINS3 GNAT1 GRIK1 HAVCR1 HTR5A IER3IP1 IFI44L
IFT122 IGF1R IGHM IL13RA1 IL16 IL27RA ITGA2B ITGB5 ITGB6 ITPR1 KCNJ5 KCNK15 KCNMA1 KLK13 MARS1 MEAK7 MLEC MPZL1 NOX4 NPDC1 NPHP4 NPR2 NR0B1 NR0B2 OAZ2
OLFML2B PATJ POU3F2 PPFIBP1 RBKS SFRP1 SMC3 SYNRG TALDO1 TANC2 TBC1D1 TBC1D9B TCP11L1 TJAP1 TRPM3 VEGFA WASHC3 XK XPNPEP1 XRCC4 YIF1B ZNF329

Down-regulated or lower (52):
ZNF862, ATXN7L1, ACOT9, ITGB3, RETREG2, APOE, DHRS2, CBX8, HDGFL3, CCDC33, NT5DC2, BLK, DPYD, CEP135, CAPRIN2, HMBS, DLGAP1, ASMT, CRYGC, PNLIPRP2, BCAT2, BABAM2, DSCR4, AKR1C1, MMP2,
AP4E1, BAHD1, ARHGAP25, COPZ1, CASP10, CIB2, CPNE3, PLXND1, BMP7, ABHD5, NVL, ASGR2, CLDN7, PMPCA, LYRM1, ADCY2, ESRRA, CYP2A6, ST3GAL6, NR2F6, ADGRB1, AKAP13, CCDC25, CRYGA, CMPK1,
BTC, APOC4
